Gene list: BRD-K49448285_Bisindolylmaleimide IV_HA1E_24.0_h_10.0_um
Species: Homo sapiens
Database: Harmonizome dataset LINCS L1000 CMAP Signatures of Differentially Expressed Genes for Small Molecules
Set type: small molecule perturbation
Association: gene-small molecule associations by differential expression of gene following small molecule perturbation
Measurement: gene expression by L1000 assay

Increased expression (30):
- 1060P11.3
- AQP1 (aquaporin 1 (Colton blood group))
- AZGP1 (alpha-2-glycoprotein 1, zinc-binding)
- CCL19 (C-C motif chemokine ligand 19)
- CCL2 (C-C motif chemokine ligand 2)
- CD52 (CD52 molecule)
- CD9 (CD9 molecule)
- CD93 (CD93 molecule)
- CPA3 (carboxypeptidase A3)
- CXCL10 (C-X-C motif chemokine ligand 10)
- CXCL13 (C-X-C motif chemokine ligand 13)
- CYP1B1 (cytochrome P450 family 1 subfamily B member 1)
- FHL1 (four and a half LIM domains 1)
- IFI44 (interferon induced protein 44)
- IFIT3 (interferon induced protein with tetratricopeptide repeats 3)
- INSIG1 (insulin induced gene 1)
- ISG20 (interferon stimulated exonuclease gene 20)
- KCTD12 (potassium channel tetramerization domain containing 12)
- KRT18 (keratin 18)
- KRT7 (keratin 7)
- LIMCH1 (LIM and calponin homology domains 1)
- MFAP2 (microfibril associated protein 2)
- MYO6 (myosin VI)
- NQO1 (NAD(P)H quinone dehydrogenase 1)
- PBX1 (PBX homeobox 1)
- PTPRK (protein tyrosine phosphatase receptor type K)
- S100A8 (S100 calcium binding protein A8)
- TYMP (thymidine phosphorylase)
- VNN1 (vanin 1)
- VTCN1 (V-set domain containing T cell activation inhibitor 1)

Decreased expression (37):
HOXC6, PGK1, P4HA1, EPHA3, OLFM4, MACF1, EFNB2, SLC6A14, HK2, RNASET2, ENO2, TMEM176B, BNIP3, PFKL, CXCL8, FAM162A, BNIP3L, ENO1, STC1, SLC2A1, GPI, CD99, MYC, STC2, DSG1,
F2RL1, CHAC1, CASP7, DKK1, SPAG4, PTX3, SST, DLC1, ALDOA, FLG, ATP2B4, DDIT4
